Gene list: Age-Associated Changes Uterus Decidua GSE98901 4
Species: Mus musculus
Database: Enrichr library RNAseq Automatic GEO Signatures Mouse
Study: GSE98901
Set type: genes differentially expressed between conditions of a GEO RNA-seq study

Up-regulated or higher (250):
Adcy6, Adh1, Adi1, Agap1, Agr2, Ahcyl2, Alcam, Alox15, Als2cl, Ank, Anpep, Anxa6, Ap3b2, Apobec3, Arhgap32, Arhgap44, Arhgef19, Arhgef4, Arl14, Atp2a3, Barx2, Bche, Bcl2l14, Bcl9, Bicdl2,
Bspry, C1s2, C3, Ca12, Cbx6, Ccdc102a, Ccl21a, Ccl21d, Cd24a, Cdc42ep5, Cdc50b, Cdh1, Cdkl1, Celsr1, Celsr2, Cep85, Chd3, Chd9, Chpt1, Cldn10, Cldn7, Clmn, Clstn1, Cnbd2, Cntnap2,
Col16a1, Col1a1, Coro2a, Cpped1, Crb3, Creb3l1, Ctxn1, Cxadr, Cxcl17, Cybrd1, Cyp39a1, Dapp1, Dcxr, Ddit4l, Deptor, Dgat2, Dhrs4, Dio2, Dlx5, Dlx6, Dmrta1, Ehf, Elovl5, Enpp3, Enpp5,
Epb41l4a, Epb41l5, Epha4, Ephb3, Ephx1, Esrp1, Etfbkmt, Evpl, F2rl1, F3, Fads2b, Fam171a2, Fermt1, Fnbp1l, Foxl3, Fxyd3, Glis3, Grb7, Gsto1, Hebp2, Hes1, Hmga2, Hnf1b, Hnmt, Hook2,
Hoxb2, Hoxb3, Hoxb5, Hoxb6, Hoxb8, Hydin, Id4, Ifitm2, Ifngr2, Igfbp5, Ikzf2, Ikzf3, Il17re, Iqgap2, Irf2bpl, Itprid1, Jag1, Jak2, Jakmip1, Kcnk1, Kctd1, Kdf1, Kyat1, Lama3, Lmo4,
Lurap1l, Ly6g6e, Lzts3, Mageh1, Map2k6, Map3k5, Map7, Mapkapk3, Marveld2, Me3, Mecom, Med24, Mex3a, Mfap4, Mfsd6, Miga1, Misp, Mmrn1, Mybpc1, Naaa, Naip3, Naip5, Naip6, Nfix, Ngfr,
Nmur2, Noxa1, Cnp, Ociad2, Ocln, Ogn, Paqr5, Patz1, Pax2, Pax8, Pcdh11x, Pced1b, Pcnx2, Pcp4l1, Pdxk, Pkp4, Plat, Plce1, Plekhs1, Plxnb2, Pof1b, Ppp1r36, Prob1, Prom1, Prr15l,
Ptprf, Rac3, Radx, Rcl1, Rgma, Rhobtb2, Rhpn2, Rnf149, Rnf150, Ror2, Rspo1, Rtkn, Rxfp1, Sardh, Sbk1, Scmh1, Sema3c, Serpina1e, Serpinf1, Sgms2, Sh3bp4, Sh3pxd2b, Sh3rf1, Sipa1l3, Slc23a1,
Slc2a4, Slc39a4, Slc39a8, Smo, Sort1, Sox13, Sox9, Spint1, Spint2, Spns2, Spry1, Sptbn2, Ssx2ip, St14, St6galnac5, Stat5a, Stat5b, Stbd1, Stk38, Ston2, Sv2b, Svip, Syt6, Thbs3, Tmc4,
Tmem184a, Tmem213, Tnk1, Trdn, Ucp2, Unc5cl, Vangl2, Vps13c, Vtcn1, Wdr6, Wfdc15b, Wfdc2, Wnk2, Wnt7a, Wwc1, Zbtb18, Zfhx3, Zfp422, Zfp467, Zfp503, Zfp553, Zfp599, Zfp629, Zfp704, Zfp827

Down-regulated or lower (250):
Abhd5, Acox3, Adam12, Adam19, Adamts2, Adgrf4, Adgrg3, Adm, Aif1l, Alas2, Alox5, Ampd3, Angpt2, Angpt4, Apmap, Arhgdib, Arl4a, Arrdc4, Atoh8, Atp11a, Atp6v1h, Atp8b2, B3galnt1, B4galnt2, Bach1,
Bco1, Bet1, Bmp1, Bnip2, Bnip3, Btbd3, C1qtnf1, C9orf72, Cblb, Ccdc93, Ccnyl1, Cd55, Cd96, Cdh3, Ceacam10, Chmp2b, Cited2, Cldn1, Clic4, Cnmd, Col5a2, Coxfa4l3, Crim1, Cryab, Ctdspl,
Ctnnal1, Ctsg, Ctsk, Cxcl14, Cyp11a1, Dbi, Dcaf4, Dcbld2, Dixdc1, Dmkn, Dock2, Dtna, Dusp3, Eaf1, Ehd3, Eif4ebp1, Emilin2, Eomes, Epas1, Errfi1, Erv3, Esyt1, Eva1c, Fabp4, Fabp5,
Fads3, Fam162a, Fam76a, Fcgr3, Fgf2, Fgfr1, Fndc3a, Fnip2, Fosl1, Foxo4, Frmd4a, Fstl1, Fth1, Fzd1, Gab2, Gas7, Gata3, Gatad1, Gatm, Gja1, Gm44126, Gm6325, Got1, Gpnmb, Gpr87,
Gpx3, Gramd1b, Gys1, Gzmg, Havcr2, Hba-a2, Hbb-bs, Hmox1, Hspa13, Icam1, Igsf11, Il1r2, Il2rg, Il6ra, Impact, Irf8, Itga5, Itgb2, Itgb3, Itgbl1, Itpk1, Kalrn, Kctd11, Kctd9, Kdsr,
Klc1, Kremen1, Ksr1, Lamc1, Lamp1, Lgals3, Limk1, Lmcd1, Lpar1, Lpgat1, Lrrc20, Maff, Masp1, Mgat3, Mitf, Mustn1, Myo18b, Myo5a, Nabp1, Nampt, Nccrp1, Nckap1l, Nebl, Nectin1, Nin,
Nipal1, Nox4, Npc2, Olr1, Optn, Ostf1, Pakap, Papss2, Pcyt1a, Pdia5, Pdpn, Peds1, Pfkp, Phldb2, Plau, Plek, Plekho1, Plekho2, Plod2, Plpp1, Ppp1r13b, Prex1, Prl2c3, Prl4a1, Prl8a2,
Prps2, Psd4, Pstpip1, Ptges, Pvr, Pxk, Rab31, Rab3gap2, Rai14, Rap1b, Rapgef1, Rassf8, Rbms1, Renbp, Retreg1, Rps27a-ps2, S100a1, S100a6, Samhd1, Sav1, Sbsn, Schip1, Scin, Scpep1, Sema6d,
Serpinb6a, Serpinb6b, Serpinb9, Serpinb9b, Serpine1, Sez6l, Sh2d1b2, Slamf7, Gda, Slc2a1, Slc66a3, Slc6a12, Slc6a8, Slco2a1, Smad9, Smoc2, Snx9, Sorbs2, Sphk1, Sptlc1, Sptlc2, Sptssa, Srd5a1, Srgn, Stx11,
Tax1bp1, Tdrd9, Tead4, Tgfb1, Thsd7a, Tiparp, Tmem144, Tmem150a, Tmem154, Tmem238l, Tmod1, Tnfaip2, Tnfrsf11b, Tnfrsf9, Tspan9, Tubb4a, Ubac2, Ugcg, Urb1, Usp53, Vasn, Vps26a, Vsir, Wars1, Wipf3
